Organism: Homo sapiens
Source: Enrichr library LINCS L1000 Chem Pert
Set type: genes differentially expressed after treatment with a drug or compound
Resource: https://clue.io/

Up-regulated or higher (80):
- PLAAT4 (phospholipase A and acyltransferase 4)
- PSPH (phosphoserine phosphatase)
- PTPN6 (protein tyrosine phosphatase non-receptor type 6)
- DHCR7 (7-dehydrocholesterol reductase)
- LMO2 (LIM domain only 2)
- CCND2 (cyclin D2)
- KRT15 (keratin 15)
- MVP (major vault protein)
- SERPINA3 (serpin family A member 3)
- CCL2 (C-C motif chemokine ligand 2)
- TPP1 (tripeptidyl peptidase 1)
- ALDOC (aldolase, fructose-bisphosphate C)
- DHCR24 (24-dehydrocholesterol reductase)
- IGFBP5 (insulin like growth factor binding protein 5)
- DHRS3 (dehydrogenase/reductase 3)
- CD24 (CD24 molecule)
- GM2A (ganglioside GM2 activator)
- USP6NL (USP6 N-terminal like)
- DST (dystonin)
- FADS2 (fatty acid desaturase 2)
- SERPINA1 (serpin family A member 1)
- TBC1D9 (TBC1 domain family member 9)
- RARRES1 (retinoic acid receptor responder 1)
- ACLY (ATP citrate lyase)
- ST6GAL1 (ST6 beta-galactoside alpha-2,6-sialyltransferase 1)
- ACSL1 (acyl-CoA synthetase long chain family member 1)
- CYP51A1 (cytochrome P450 family 51 subfamily A member 1)
- FTH1 (ferritin heavy chain 1)
- CYP1B1 (cytochrome P450 family 1 subfamily B member 1)
- TM7SF2 (transmembrane 7 superfamily member 2)
- GOLGA8B (golgin A8 family member B)
- ASAH1 (N-acylsphingosine amidohydrolase 1)
- SCD (stearoyl-CoA desaturase)
- HMGCS2 (3-hydroxy-3-methylglutaryl-CoA synthase 2)
- SFRP1 (secreted frizzled related protein 1)
- BLNK (B cell linker)
- FGFR3 (fibroblast growth factor receptor 3)
- EBP (EBP cholestenol delta-isomerase)
- ALDOB (aldolase, fructose-bisphosphate B)
- TMEM97 (transmembrane protein 97)
- GLUL (glutamate-ammonia ligase)
- GC (GC vitamin D binding protein)
- NDRG1 (N-myc downstream regulated 1)
- MAFB (MAF bZIP transcription factor B)
- MPZL2 (myelin protein zero like 2)
- ECHDC3 (enoyl-CoA hydratase domain containing 3)
- NPC2 (NPC intracellular cholesterol transporter 2)
- MSMO1 (methylsterol monooxygenase 1)
- TF (transferrin)
- GSTA1 (glutathione S-transferase alpha 1)
- SERPINE2 (serpin family E member 2)
- LITAF (lipopolysaccharide induced TNF factor)
- SERPINA5 (serpin family A member 5)
- VEGFA (vascular endothelial growth factor A)
- PLCG2 (phospholipase C gamma 2)
- CSTA (cystatin A)
- TXNIP (thioredoxin interacting protein)
- PIK3IP1 (phosphoinositide-3-kinase interacting protein 1)
- ALDH1A1 (aldehyde dehydrogenase 1 family member A1)
- CEBPD (CCAAT enhancer binding protein delta)
- CAST (calpastatin)
- STXBP1 (syntaxin binding protein 1)
- ACAT2 (acetyl-CoA acetyltransferase 2)
- FADS1 (fatty acid desaturase 1)
- UGT2B28 (UDP glucuronosyltransferase family 2 member B28)
- IDI1 (isopentenyl-diphosphate delta isomerase 1)
- DDIT4 (DNA damage inducible transcript 4)
- TMT1A (thiol methyltransferase 1A)
- COBL (cordon-bleu WH2 repeat protein)
- SC5D (sterol-C5-desaturase)
- NSDHL (NAD(P) dependent 3-beta-hydroxysteroid dehydrogenase NSDHL)
- IRF6 (interferon regulatory factor 6)
- TRIM2 (tripartite motif containing 2)
- NUPR1 (nuclear protein 1, transcriptional regulator)
- BBOX1 (gamma-butyrobetaine hydroxylase 1)
- HMGCS1 (3-hydroxy-3-methylglutaryl-CoA synthase 1)
- MAF (MAF bZIP transcription factor)
- CDH3 (cadherin 3)
- FDFT1 (farnesyl-diphosphate farnesyltransferase 1)
- CDH1 (cadherin 1)

Down-regulated or lower (23):
- RIOX2 (ribosomal oxygenase 2)
- HOXB7 (homeobox B7)
- SRSF2 (serine and arginine rich splicing factor 2)
- IER3 (immediate early response 3)
- DUSP6 (dual specificity phosphatase 6)
- PPP2R5E (protein phosphatase 2 regulatory subunit B'epsilon)
- IL13RA2 (interleukin 13 receptor subunit alpha 2)
- MTERF3 (mitochondrial transcription termination factor 3)
- SNX7 (sorting nexin 7)
- CA2 (carbonic anhydrase 2)
- S100A6 (S100 calcium binding protein A6)
- NRIP1 (nuclear receptor interacting protein 1)
- CD47 (CD47 molecule)
- COMP (cartilage oligomeric matrix protein)
- MYCBP (MYC binding protein)
- LAMP5 (lysosome associated membrane protein 5)
- MAFF (MAF bZIP transcription factor F)
- DNTT (DNA nucleotidylexotransferase)
- BTG3 (BTG anti-proliferation factor 3)
- MYB (MYB proto-oncogene, transcription factor)
- JPT1 (Jupiter microtubule associated homolog 1)
- COL5A2 (collagen type V alpha 2 chain)
- SRSF6 (serine and arginine rich splicing factor 6)

Gene list: LJP005 HEPG2 24H-YM-201636-0.37
